Gene list: GPR31 knockdown 96h HA1E
Species: Homo sapiens
Database: Enrichr library L1000 Kinase and GPCR Perturbations
Set type: genes differentially expressed after knockdown, knockout, mutation or overexpression of the named gene
Resource: https://clue.io/

Up-regulated or higher (300):
CBX2, TRAPPC9, CDH7, PBXIP1, ZNF227, ZFP36L1, PARP3, NPAS1, TMEM238L, LHPP, SSRP1, ITPK1, SPACA9, YY2, ADAMTS20, CCL24, SPATA31C2, UNC5C, TBC1D22A, AGL, SLC23A2, BTRC, SARS2, CEP162, DCTN1,
ANGEL2, OSBPL7, RNF32, ACAP2, ASMTL-AS1, SPTLC3, CACNA1I, TOR1A, SPIDR, TRAPPC6A, HTR7, PDE6D, CSTA, STXBP3, PDCD6, PCDH11X, ZNF839, EFNA5, ETHE1, HACL2, TRAF3IP2, TAOK3, TRMT11, KRT8P12, PCDHB17P,
EDRF1, C5AR2, ZMYM1, CDKL5, DHX16, CD226, CUL4B, DNAH2, SIX5, SNCG, LY6G6E, ADAM8, RIPPLY3, ABCC8, ZNF324B, GPR75, MAL, QTGAL, KCNK15, KDM5A, PTCD3, OR1E1, RAB40A, ATXN3, ATN1,
FAAP24, GPR137, NIPBL, FAM90A1, ARNT, NHLH2, ATPAF2, ZNF638, TRPC7, SLC6A11, FSTL4, TMEM161A, SUV39H1, CHRNG, IL21, DHRS7, TACR2, USP14, SLC52A1, SLC9A2, AMOT, DDX3X, TWSG1, MCF2, MASP2,
BFSP2, MLLT1, PRPF38B, MBL1P, PHAF1, PMFBP1, VPS45, ADRA1D, SLC68A1, KIF5C, HFE, SLC27A2, RAB7A, LTBP4, ELOA2, UBC, CYP11A1, CEP192, SERPINA3, FOXO4, DLX6, SGCD, PRKD1, DCLK2, OPRL1,
MAU2, RBP3, MGAT3, AGK, RS1, SIGLEC8, CC2D1A, OGFOD3, ALDOAP2, ADCY8, SELL, MAPK4, CDH8, CDK5R1, ATP4B, TBX10, PAX7, FGFR2, ABCD2, JMJD7, CRIP1, SLC25A10, VPS8, SCN10A, DDR1-DT,
TM2D1, RNASEL, MTHFSD, DOCK5, RSBN1, PPIAL4A, ARFGAP2, MKRN3, IL36A, SLC9A8, PCDHA2, GOLGA1, DCAKD, GPER1, MUC4, ANKS1B, MPIG6B, FAM182B, VENTXP1, KANSL3, ZNF45, HPCAL4, RAP1GAP, LRFN3, KCNE2,
NASP, TREH, NRG2, LUZP2, XPC, SUGP1, SOCS2, ZFTRAF1, PIGB, INTS3, DNAJC4, ZMYM6, SLC2A11, SPATA6L, AVPR2, AHCYL1, PRDM9, NEUROG3, ARSD, DUX4L8, CEBPE, CMTR1, ZNF274, LAT2, TK2,
MAGEL2, SLC34A1, CACNG5, RFX1, IZUMO4, YEATS2, ANKFY1, RTF2, OTUB1, LAMTOR5, THRA, GIPR, RBM5, TGS1, MYBBP1A, P2RX3, FAM182A, SNX1, MUSK, CEACAM6, LPAL2, CCDC57, SPP1, SMCHD1, EXOG,
ACSL6, SIN3B, CPNE7, LYRM9, DOK3, ADRA1A, APBB2, ETV2, MMP16, KAT2A, NFIX, POU3F2, ZNF613, ADAM22, DLGAP1, KDSR, PDX1, KCNJ13, CNGB3, ABCA2, ERBB3, MUC6, ZNF862, RGS6, SEMA3D,
PIK3C3, SEMA4F, ORAI3, KIR3DL1, SLC2A4, LOC57399, MEGF8, CCN2, OMP, CIRSR, AMPD2, HTR7P1, TENT4A, SRRT, MYO15A, C22orf31, DOC2B, CHIC2, GPR135, ILF3, CRYBG2, LMAN2, ROS1, CHRNA4, MAPK11,
ATP4A, VHL, GSTT4, KCNG1, NAT10, KXD1, VPS16, TRIM5, PPP1R37, MAGI1, HOXB1, ZBTB7B, SF3B1, OR2H2, SRGAP3, NR5A1, STRADA, TUBA8, ASMT, GLP1R, SLC6A5, ADAM3A, CNNM1, SLC6A2, SRC

Down-regulated or lower (300):
CHRNA6 RHO BAIAP2 PRMT2 MGAT5 CCL16 ACTL6B GFI1B RPL7 CREB3 OBP2A LMF2 FOXN2 GAL3ST1 HNRNPH1 PKNOX1 MAST1 NEU2 NPY6RP RUNX2 USP12 MYCN PSMD12 RDH8 GLRX3
CCDC87 STUB1 SLC22A2 FOXC2 NOS2 P2RX2 OR7E24 SEC24D EXO5 USP32 SLC15A1 CCNK SIPA1L3 CYP20A1 RNF2 BLTP3B NCBP1 PPP3R1 TTBK2 ABCG4 COL4A1 HYAL3 PRPH2 HRC GGA3
CSNK1G1 C1orf50 SNHG20 BAZ1B RRP1B ST8SIA3 NPHP1 MOCS3 H4C4 ABI2 DRD2 CETP GAN NUDT7 BTG4 MAP7D3 OGFR MYOZ3 LRRC37BP1 STX2 RPS14 POU6F1 CRYGD CRCP KRT33B
ARL4D SNX15 UBE3A STK25 SHBG TOLLIP ZSWIM1 TRBC2 GNB1L SLCO4C1 COL19A1 SLC33A1 CCDC30 ZNF506 LMO1 PANK3 FOXL1 MYCNOS IBTK P2RY1 EIF5A2 NOS1 SP1 EYA3 METTL2B
RNF122 SMAD5-AS1 ATF7IP RNF31 KAT8 MTNR1B UBR4 TRAF2 RORC IGLV6-57 LMX1B OTUD4 PCBD1 FGF6 INO80D POLR2D CEP43 SETD1B LDAF1 CHRNE NOCT DRICH1 PRKAB2 POLR3G USP22
NOC4L MIOS ZNF174 NCR1 LRAT EIF2B3 RNGTT TCHH ZNF286A REM1 DNAJC11 DLGAP4 LHB FEV KRT83 NGF ONECUT1 ASIC4 RNF185 AQP6 SLC67A2 CCDC85B TPM1 RASSF7 TRPV5
LMAN2L URB2 FLJ11710 ATP6V0A2 TXNDC9 TIMM17B CACNA1S GUCA1B KMT2D C1orf35 RBFA C14ORF56 RIF1 KRTAP5-9 KIF24 KRT36 SFT2D2 RASAL2 CCDC40 ZFPL1 ZNF669 TIMELESS KLF12 NEUROG1 ART1
ERP44 HTR3B CDH22 ZNF639 CCT8L2 TBX19 MTMR8 CCN1 GABRG3 NR1I3 LZTR1 ZMAT5 TRPM8 RINT1 CACNA2D1 FBXO40 IRS4 RPS3A COL4A4 WNT8B MVK EMSY CSF2 FKBP15 PRR14L
OTUD7B BICC1 NCAPH2 TUB MCM3AP CDK13 PRSS53 C10orf95 TSSC4 METTL13 PALS2 NUP50 GPR31 SLC66A3 CPN1 ATAD5 E2F1 ELK4 SNTB2 MAST2 MAGEC2 TAOK2 FLJ20712 FBXL18 APBA3
FANCC POLG NRP2 H3C8 IFT46 BICD2 MAPK7 VSX1 RPS6KA6 ANKMY1 DDX28 C1orf159 SLC16A8 CDC25A LOC100129648 GP6 HDLBP SUV39H2 DOK2 CEP97 H2BC14 CGGBP1 MEFV DNAJC3 CASR
PYHIN1 TPSG1 LENEP RAMP2 KCNH4 HUS1 CLEC4M UBE2D2 ZNF221 H3-4 TEX13A GP9 RPL17 SLC9A3 ARHGEF15 XPO4 TOP3A SSTR4 BAZ2A ALOXE3 GPATCH4 CAMSAP1 DGKE TBX4 CBLL1
CYP1A2 RCE1 PPP1R26 LOC441204 ADAM5 ZNF280B BTBD7 CCKAR GOSR2 INVS CHAT CCIN SLC38A12 ZKSCAN7 CREBBP SLC39A9 ARK2N GRIP2 GCGR QPCTL TIMM50 ZMYM5 SCLY REV1 DYRK1A
